Ralimetinib dimesylate_HepG2/C3A
Homo sapiens, Harmonizome dataset Tahoe Therapeutics Tahoe 100M Perturbation Atlas

Ralimetinib dimesylate perturbation in HepG2/C3A cell line (Tahoe Therapeutics)

Set type: drug perturbation
Association: gene-drug perturbation associations by differential expression of gene following drug perturbation
Measurement: gene expression by RNA-seq

Increased expression (100):
HSP90AA1 HSP90AB1 LRMDA IGFBP1 HNRNPM MRTFA TF HSPH1 CFB DNAJC1 APOB EIF4B YTHDC1 USP6NL HNRNPU PNN MED13L DTNA TCP1 NRIP1 RAP1B PPP1R15A LCOR SMOX AMPD3
HIVEP2 CDC14A METTL16 SPATS2L RPS12 ZNF789 ARID5B ITGA6 CCNY STRN3 B4GALT5 FOXO1 G3BP1 IL4R SH3GL1 KLF5 WTAP PIKFYVE HSPD1 SPTLC1 CAPZA2 SLC7A1 RASA2 UBE2D3 HSPA1A
TCEA2 EEF1A1 NBAS HSPA1B MAPK14 YWHAG GRAMD2B HNRNPDL NEDD4L OSBPL8 NOS1AP TKT ARHGAP9 FHIT CCDC50 TJP1 SVIL XRN2 AGFG1 PNPLA8 PFKFB4 PHLPP1 SUB1 UBN2 PHF10
GDI2 DNM1L TARS1 DNAJC10 MCMBP WASHC4 KIAA1217 ZBTB20 CHORDC1 RBM26 MYH9 ADAM9 PRAG1 CNKSR3 TAB2 SMAD2 CDKAL1 DDX46 SET GADD45A AKAP13 CWF19L2 ABTB2 CYP3A5 EEF1B2

Decreased expression (100):
- IGF2 (insulin like growth factor 2)
- SERPINA1 (serpin family A member 1)
- SERPINE1 (serpin family E member 1)
- GAPDH (glyceraldehyde-3-phosphate dehydrogenase)
- ERRFI1 (ERBB receptor feedback inhibitor 1)
- FN1 (fibronectin 1)
- APOA2 (apolipoprotein A2)
- HSP90B1 (heat shock protein 90 beta family member 1)
- SLC38A2 (solute carrier family 38 member 2)
- PABPC1 (poly(A) binding protein cytoplasmic 1)
- NDRG1 (N-myc downstream regulated 1)
- TPT1 (tumor protein, translationally-controlled 1)
- AKAP12 (A-kinase anchoring protein 12)
- FTL (ferritin light chain)
- LOC112694756 (uncharaterized LOC112694756)
- PEG3 (paternally expressed 3)
- P4HA1 (prolyl 4-hydroxylase subunit alpha 1)
- C3 (complement C3)
- TM4SF1 (transmembrane 4 L six family member 1)
- TMEM123 (transmembrane protein 123)
- RPS6 (ribosomal protein S6)
- FBF1 (Fas binding factor 1)
- ENO1 (enolase 1)
- H1-0 (H1.0 linker histone)
- RPL34 (ribosomal protein L34)
- PLOD2 (procollagen-lysine,2-oxoglutarate 5-dioxygenase 2)
- MT2A (metallothionein 2A)
- PLIN2 (perilipin 2)
- ELL2 (elongation factor for RNA polymerase II 2)
- ERO1A (endoplasmic reticulum oxidoreductase 1 alpha)
- MARCKS (myristoylated alanine rich protein kinase C substrate)
- HMGA1 (high mobility group AT-hook 1)
- EHBP1 (EH domain binding protein 1)
- PLCB1 (phospholipase C beta 1)
- ACSL4 (acyl-CoA synthetase long chain family member 4)
- GPC3 (glypican 3)
- ZMYND8 (zinc finger MYND-type containing 8)
- FNDC3B (fibronectin type III domain containing 3B)
- CP (ceruloplasmin)
- SCD (stearoyl-CoA desaturase)
- AHSG (alpha 2-HS glycoprotein)
- TIMP1 (TIMP metallopeptidase inhibitor 1)
- HSPA5 (heat shock protein family A (Hsp70) member 5)
- GMDS (GDP-mannose 4,6-dehydratase)
- GNAS (GNAS complex locus)
- P4HB (prolyl 4-hydroxylase subunit beta)
- ITGB1 (integrin subunit beta 1)
- RPLP1 (ribosomal protein lateral stalk subunit P1)
- RPS21 (ribosomal protein S21)
- CANX (calnexin)
- GBE1 (1,4-alpha-glucan branching enzyme 1)
- PARD3 (par-3 family cell polarity regulator)
- RPS24 (ribosomal protein S24)
- EPAS1 (endothelial PAS domain protein 1)
- PNRC1 (proline rich nuclear receptor coactivator 1)
- LYZ (lysozyme)
- DSPP (dentin sialophosphoprotein)
- RPS23 (ribosomal protein S23)
- RBM39 (RNA binding motif protein 39)
- RPLP0 (ribosomal protein lateral stalk subunit P0)
- EGR1 (early growth response 1)
- TAX1BP1 (Tax1 binding protein 1)
- NPAS2 (neuronal PAS domain protein 2)
- ITGA2 (integrin subunit alpha 2)
- APLP2 (amyloid beta precursor like protein 2)
- SEC31A (SEC31 homolog A, COPII component)
- DLC1 (DLC1 Rho GTPase activating protein)
- PKM (pyruvate kinase M1/2)
- CTNNA1 (catenin alpha 1)
- RPS11 (ribosomal protein S11)
- RPS5 (ribosomal protein S5)
- RPL32 (ribosomal protein L32)
- ASPH (aspartate beta-hydroxylase)
- GDF15 (growth differentiation factor 15)
- BNIP3 (BCL2 interacting protein 3)
- SLC16A3 (solute carrier family 16 member 3)
- LMAN1 (lectin, mannose binding 1)
- ATP10A (ATPase phospholipid transporting 10A (putative))
- GOLGA4 (golgin A4)
- ATP1B1 (ATPase Na+/K+ transporting subunit beta 1)
- ATP1A4 (ATPase Na+/K+ transporting subunit alpha 4)
- MAP1LC3B (microtubule associated protein 1 light chain 3 beta)
- PTTG1IP (PTTG1 interacting protein)
- FTH1 (ferritin heavy chain 1)
- IER3 (immediate early response 3)
- WDR45B (WD repeat domain 45B)
- PHLDA1 (pleckstrin homology like domain family A member 1)
- MAML2 (mastermind like transcriptional coactivator 2)
- MAGI2 (membrane associated guanylate kinase, WW and PDZ domain containing 2)
- PDIA3 (protein disulfide isomerase family A member 3)
- A2M (alpha-2-macroglobulin)
- RACK1 (receptor for activated C kinase 1)
- RPS19 (ribosomal protein S19)
- CTSB (cathepsin B)
- RPL27A (ribosomal protein L27a)
- ANGPTL8 (angiopoietin like 8)
- ATXN1 (ataxin 1)
- PDIA6 (protein disulfide isomerase family A member 6)
- HELZ (helicase with zinc finger)
- IRF2BP2 (interferon regulatory factor 2 binding protein 2)
